Organism: Homo sapiens
Source: Enrichr library Table Mining of CRISPR Studies
Set type: hits from tables of published CRISPR screens

Genes (13):
ATP5MK, CAV1, FLNC, H1-5, MYH13, PDLIM3, PDLIM5, PTX3, RPL32, TCAP, TXN, XIRP1, YWHAH

Gene set: Pigs dmd age muscle matched, PMC5025886 (Table1)
Study: PMC5025886
